# GALR1 ALARIN

Organism: Homo sapiens
Source: Enrichr library LINCS L1000 Chem Pert Consensus Sigs
Set type: genes differentially expressed after treatment with a drug or compound
Resource: https://maayanlab.cloud/sigcom-lincs/#/Download

Up-regulated or higher (245):
FZD7, COL11A1, MPO, GPX3, FLNA, PRDX2, ENTPD1, LYST, C1QB, MKNK2, SQOR, TENT5A, PLK2, LPL, CHRDL1, CPE, RFC5, PPM1D, DNAJB6, ESR1, KRT6B, HOOK2, NAP1L2, C1QA, FOXE1,
GREM1, PERP, AQP1, GATM, DENND2D, SMARCA2, GZMB, PLEK, PROM1, UVRAG, CLEC11A, FBXO21, PCCB, CHN1, CYTL1, SLC2A1, ADIPOQ, PSMD12, HSPA1A, PLIN1, CEACAM6, SFRP4, S100A9, ALDH18A1, SFRP1,
PTCH1, HOXA5, IFIT1, CCN2, SRPX, XPO7, FZD10, ITGA6, TFF3, IGFBP5, HHEX, NOL11, FERMT1, ALG13, MED13, AACS, BNIP3, NAP1L3, AKAP12, GLA, HLA-DRA, SLC30A1, CXCL12, ATOX1, MYH10,
DPT, CRISPLD2, TCN1, TMEM45A, CPB1, CD163, IGFBP4, FGFR1, FAM162A, MARCKS, EIF5, C2CD5, SPRR1A, ATRX, MT1X, TOB1, CSTA, TAOK3, MAMLD1, PURA, POLG2, MYO5C, TSPAN13, KRT15, CRABP2,
JUN, CCL5, DSP, RAP2A, NKG7, ACKR1, ABHD4, DCHS1, RGS1, PXDN, CD36, COL4A2, PITPNC1, PYCARD, CST7, DDX42, TDO2, DACT1, PLK1, FMOD, AZGP1, CXCL14, SERPINB4, ARHGEF3, SFN,
SPARCL1, MTA1, TM9SF3, CXCL13, TCTA, UPF3B, KRT6A, GGCT, BPTF, FBLN1, LDB2, SPRR2B, CYFIP2, ASPN, CHST11, CCL19, HSPA6, CLCA2, GPRASP1, STK10, PLCL2, GPI, PEG10, HLA-DPB1, MXRA5,
DHRS2, GYPC, BAG3, SPRR1B, SOX9, ZMIZ1, LUM, S100A8, TFF1, MRC2, TNIK, KPNB1, FRS2, FASN, GNAI1, TMPRSS11E, PIP, GZMH, TLK2, GAS1, PLXNC1, PDZK1IP1, LY6D, LYN, PSMC5,
GCLM, UTP14A, ANGPTL2, GPM6B, AEBP1, FOXN3, DNAJA3, RPS27L, HLA-DPA1, CCND2, MX2, QKI, INPP5F, HMG20B, S100A7, SESN1, BEX1, CDK14, CDO1, DPY19L1, TRHDE, SEC61G, S100B, P4HB, PTH2R,
KRT14, NPTX2, KRT23, IFNG, EHD3, CAV1, KDM3A, BCAP31, SUSD4, FAP, RCN1, CDKN1B, DDB2, PON2, NTRK2, PIK3CD, LAP3, PTPN13, ZNF185, GSTA4, KDM6A, TSPAN6, HNRNPA2B1, ADRB2, VLDLR,
NR1D2, G0S2, SCGB2A2, PBX1, MYBL1, SRGN, LSM5, NMRK1, GPR18, PRKX, ZFPM2, G3BP1, FABP4, STAG1, HLA-DRB1, LRCH4, BCHE, GPR171, CALML3, TNS3

Down-regulated or lower (246):
NPY, TNNC1, PRPF4, HLA-DQA1, CAMK1D, DCK, SDC2, LTB, AREG, CYB5R2, MRPS15, MYCL, NRGN, TNFSF8, SCGB1A1, CXCL2, BPHL, MET, SPA17, TKT, MDK, ECI2, PHYH, ANPEP, MBOAT7,
LGR5, HS2ST1, IGFBP1, MALL, TMEM126B, EPS8, CD1D, CPM, IFT57, IL18, CD55, TIMM17A, FXYD2, FTH1, TFDP2, TUBB2A, PIGR, ID1, LGALS2, MICAL2, LPAR1, TAGLN2, CXCL3, SOD2, PHLDA2,
ARHGEF18, CS, AHR, HPRT1, CNPPD1, SIK1, AKR1C2, CEBPZ, CP, KIF5C, EDN1, OXA1L, PLBD1, PAK1IP1, CKB, AOC1, ASRGL1, OLR1, TP53I3, REG1A, CD3E, PPP1R13B, TIMP1, YBX3, IPO13,
TM4SF20, TNFAIP2, SI, RAD51AP1, SINHCAF, LIMCH1, LMNA, LGALS3, TRIB1, EAF2, TFPI, ALOX15B, SLC17A3, S100A10, EFNA1, KLK2, MDFIC, DHRS3, REG3A, TMC5, KCNQ1, NDFIP1, STAM, FOLR1, FAM171A1,
IFT25, SLC16A1, SNX3, GSTP1, S100A6, IFNGR1, BASP1, GSTT1, ADAMTS1, WFDC2, SLC15A2, ACTL6A, IL13RA2, ATP2A2, CD1C, SLC12A7, IFITM1, FABP6, PLLP, FASTKD3, DAXX, MMP10, SLC5A6, TPD52L1, RNF167,
NMU, YAP1, LMO3, DHRS9, EIF3I, UGDH, BIK, NDP, MLF1, CDS1, PELI1, PKP2, CALML4, TMEM243, AGR2, TSPAN8, NLRP2, RARRES1, COL4A6, RERE, GPRC5A, ADAP1, ARRB2, COMMD8, ACTB,
TIMM8B, CFAP298, NDRG2, DACH1, CLIC5, TMPRSS2, IL1R1, LACTB2, KLHL21, TPPP3, TMBIM1, KYNU, CASP10, PSCA, CEP70, COL1A2, ALOX5, PLPP3, CRLF1, AKR1C1, EFHC2, SEL1L3, CYP1B1, HLA-DOB, AHSG,
SC5D, TNNT1, CRYM, CRIP1, PDCD6, EYA2, DNM1L, NEDD9, EFEMP1, LST1, DEF8, DNALI1, RUBCNL, RNH1, B4GALT5, ZDHHC11, C4BPA, KIF14, TRAPPC3, MEAF6, PKM, RAI14, PRSS21, GLB1L2, EREG,
AUTS2, KLK11, RPP38, FOXJ3, DUOX2, IGFBP2, MPZL2, CXCL6, SLC35A3, CXCL8, PARM1, PMEPA1, MTUS1, TMEM231, EPHB6, COL9A2, CTSV, PLA2G2A, KLF10, ABCC3, RESF1, TCIM, CXCL1, PTGS2, DHRS7,
AKR1C3, FKBP1B, CCNO, GREB1, SMYD3, CHEK2, JCHAIN, MZB1, ALDH3A2, UBE2D1, SLC4A4, ST14, SERPINB2, F2RL1, SLC47A1, GATA3, RNASE6, IGFBP6, PLS1, PTX3, RRAS2
